# REXO2

Organism: Homo sapiens
Source: Harmonizome dataset LINCS L1000 CMAP CRISPR Knockout Consensus Signatures
Set type: gene perturbation
Association: gene-gene associations by differential expression of gene A following perturbation of gene B
Measurement: gene expression by L1000 assay

RNA exonuclease 2. This gene encodes a 3'-to-5' exonuclease specific for small (primarily 5 nucleotides or less in length) single-stranded RNA and DNA oligomers. This protein may have a role in DNA repair, replication, and recombination, and in RNA processing and degradation. It may also be involved in resistance of human cells to UV-C-induced cell death through its role in the DNA repair process. [provided by RefSeq, Nov 2011] (NCBI Entrez Gene Database, 25996)

Increased expression (250):
RPS4Y1, EIF1AY, RRAGA, KDM5D, TMEM158, CHI3L1, ENO2, FIS1, SIRT3, PCP4, SRC, IKBKE, H1-0, MMP12, ATP6V1D, DDX3Y, CTSB, SOX11, AUTS2, SRD5A1, CD9, SLC5A6, LMO3, CHKB, USP7,
MMP9, CTSZ, IL7R, LMNB1, SELL, TLK2, LDOC1, LTF, LMNB2, GLOD4, CXCL13, CD3E, AKT3, CD38, ALCAM, CIAO3, ZNF274, RUBCNL, SORBS2, RNF43, NEK2, POLR2I, CD2, BCL11A, SH3TC1,
IGFBP2, PTGS2, NUDT11, NOX1, PHLDA1, PGD, NETO2, ZNF580, IRF4, TIPRL, ATP6V0E2, HMGB3, LAPTM5, TNC, BSG, RIPOR2, IL2RB, PTMS, PYGB, VPREB3, ZDHHC4, ZBTB18, CRLF1, SELENBP1, APMAP,
IL2RG, UBE2M, BIRC5, KIF20A, NUCKS1, S100A8, FCMR, HMGB1, POU2AF1, SPOCK1, MYL6B, IFITM2, LEF1, RAB27A, PTTG1, IGFBP5, SLC27A5, FASN, CENPF, TAF15, XYLT1, CAPG, COG7, COL2A1, GLUL,
CD81, DPYD, KCNN4, SMARCA4, TADA2A, NUSAP1, LTA4H, DHCR24, MRTFB, ZNF264, EIF5A, AK1, SMG7, SYNGR3, GTPBP1, TGM2, HNRNPA0, IKZF1, TRRAP, ADORA2B, LBR, CYBB, KIF1B, CD48, EIF2AK2,
HIRA, CEMIP, DLK1, FGFR3, LONP1, FCN1, CDC20, LY6G6D, IGSF6, GNG4, EPHB2, CHPT1, SNAP25, YKT6, BAZ1B, CSF2RB, DCXR, KCNMB1, RRS1, TGFBI, ANXA6, PDE8B, TMX4, TMEM131L, TSPAN5,
PRKCA, DLGAP5, H1-10, CD7, LBH, MAGEF1, KRT15, SERPINB9, CPA3, CETN2, CD4, PAN2, PNPLA6, PDLIM7, TPX2, BPIFA1, CD151, TGFBR2, KIF11, IRF2, SREBF2, KDELR2, PTPA, IFITM3, RANBP1,
HSPB7, SLC6A8, RERE, TLN1, R3HDM4, STMN1, SEC23A, DHCR7, CST3, NPIPB3, HMMR, AP2S1, CD247, CASC3, GINS1, GSPT1, LTBP1, CCDC92, HMGB2, GTSE1, PAX5, TCL1A, SV2A, CELP, CD27,
FCER1A, BCL2A1, BTBD2, USP9Y, ADAM19, MAGED1, ABCC1, TG, TAF6, VIM, FOXM1, ASGR2, H2AX, CLEC7A, GMPR, ICOS, CIT, ZSCAN18, NME4, HACD1, RGS10, POR, CCNB2, MYT1L, RGS1,
PRR16, CDH3, SSX2IP, CXCL9, DENND2B, TBC1D1, CREBL2, TPSAB1, FLOT2, IPO9, TCL1B, CD3D, CXCR4, CA9, MS4A1, NMU, TNFSF13B, GPI, THUMPD1, ARF5, CCR5, YWHAH, CBX5, GZMK, ACTN1

Decreased expression (250):
IFI27, XIC, AKAP8, F2RL1, CXCL14, ADIRF, SCGB2A2, VNN1, SCGB2A1, S100P, ATF3, IFIT1, SPINK1, ARHGAP29, SGK1, CA2, PDZK1, ASS1, TSPAN8, DHRS2, AQP3, SERPINB2, SCGB1D2, ISG15, ABCA8,
LMO2, PLAT, CLEC2B, PCSK5, PLAAT3, DCN, IFI44L, HMOX1, LAMP5, KLK10, GAPDH, INAVA, PKP2, FABP4, DKK3, TBX3, PDGFRA, PODXL, AKR1C3, SNAI2, DEFB1, MECOM, ANXA1, CXCL8, HSPB8,
CLIC5, QPRT, PLLP, NAT1, MT1M, RBMS1, PPARG, MX1, GOLGA8H, TACSTD2, KLK6, FRZB, SIK1, AKR1B10, ITPRID2, MATN2, TCIM, MT1F, ANK2, RAB9A, MX2, KLK5, SPATS2L, LMCD1, IFI44,
TGFBR3, DPP4, MTUS1, COL5A2, ADAMTS5, ZNF165, ECM2, RIPK2, SEMA6A, CCL2, ACKR3, FMO1, MGLL, KLF4, ENPEP, KRT17, AOC1, CTSV, AHR, DNAJC12, KLK8, KRT14, COL14A1, MIR22HG, PBLD,
PDGFD, RGS5, FNDC3B, KLF6, JMJD1C, SPRED2, TM4SF4, EFNA1, TUFT1, AKR1C1, IGF2BP3, SLC4A4, SMC1A, ALDOB, SMAD3, WLS, COL15A1, MYRF, EGR1, HSD17B2, AADAC, BAALC, PARP8, SLC1A1, CARD10,
ABCG1, ADGRG6, TM4SF1, TFPI, EGR3, LYPD3, BMP2, TNFRSF10B, LAMC2, TENT5A, HSPA2, DDX21, MMP10, HTATIP2, HERPUD1, HBEGF, COL3A1, SCG5, SLC38A2, CXCL6, GAREM1, AKR1B1, HSPA6, ID2, PEG3,
ITIH5, PLAU, TFF1, CYP26B1, GPM6B, S100A10, RBM47, H2AC6, S100A14, FA2H, RTN2, TPPP3, RND3, SPP1, KRT23, ADAM10, PROCR, MORC4, COL4A5, DST, HERC5, SPARCL1, SOWAHC, AKR1C2, ADGRL2,
PDLIM1, KLK7, SERPINB5, ASPA, DDX3X, KDM6A, HSPA1A, B4GALT4, SMPDL3A, OSR2, TAGLN, DAXX, SFRP4, MBD1, SCUBE2, SLCO3A1, MICB, SERPINA5, ADCY9, LIMCH1, MAP7, ATG3, GATA6, CX3CR1, ALDH1A3,
IRF7, SST, FEZ1, BCAR3, GATM, CDH5, RET, SLPI, LAMA2, FOSB, EGFL6, DMTF1, RRAD, CXADR, TM4SF20, CCN2, GSTM3, PUDP, MAF, CRYAB, MSX1, MXRA5, SELENOP, LUM, GUCY2C,
ARHGEF3, UVRAG, HNMT, MCL1, HOPX, NRBF2, EPCAM, TAF9, CXCL5, CFD, RABGGTB, CLEC3B, PLA2G2A, HSPA4L, PIEZO2, IGF1R, VAMP8, LGR4, KLK11, IFI6, ANXA10, CLTB, CHD9, BST2, ITGAV

Link: https://ncbi.nlm.nih.gov/gene/25996
